Gene set: LJP005 MCF7 24H-torin-2-0.12
Species: Homo sapiens
Database: Enrichr library LINCS L1000 Chem Pert
Set type: genes differentially expressed after treatment with a drug or compound
Resource: https://clue.io/

Up-regulated or higher (98):
AMIGO2, AMOTL2, ANXA4, ATF4, AZGP1, BIK, BTG1, CADM1, CCN1, CCNG1, CCNG2, CD163, CD44, CDC42BPA, CDK19, CDK5RAP3, CITED2, CTDSP2, DEPP1, DHRS3, DUSP1, EFNA1, EIF4B, ERBB3, FOS,
FOXN3, FOXO4, GADD45A, GADD45B, GLUL, H1-2, H2AC25, H2AC6, H2BC5, H2BC8, HBP1, HECA, HES1, HMOX1, HSD17B11, IGBP1, IL1R1, INPP4B, IRS2, KDM3A, KDM5B, KLHL24, LAMP2, LETMD1, LXN,
MARCKSL1, MMP7, MS4A3, MTUS1, MVP, MXI1, MYC, NDRG1, NEDD4L, NOP53, NPIPA1, NT5E, NUPR1, OSBPL1A, PAWR, PIK3IP1, PLK2, PNRC1, POLD4, POLR1D, QPCT, RALGDS, RGS10, RIOK3, RND3,
RNF144A, RPL15, RPL22, SAT1, SH3YL1, SLC35E2B, SLC38A2, SNHG32, SOD2, SOX4, SPATA20, ST6GALNAC2, TBC1D9, TBX3, TNFAIP2, TNS3, TPP1, TSC22D3, VAT1, WASL, WDR45, YPEL5, ZNF217

Down-regulated or lower (81):
- ACOT7 (acyl-CoA thioesterase 7)
- ATAD2 (ATPase family AAA domain containing 2)
- B3GNT1
- BARD1 (BRCA1 associated RING domain 1)
- CCNA2 (cyclin A2)
- CCND2 (cyclin D2)
- CDC25A (cell division cycle 25A)
- CDC45 (cell division cycle 45)
- CDC6 (cell division cycle 6)
- CDK1 (cyclin dependent kinase 1)
- CENPN (centromere protein N)
- CHEK2 (checkpoint kinase 2)
- CKS1B (CDC28 protein kinase regulatory subunit 1B)
- CSE1L (chromosome segregation 1 like)
- CX3CR1 (C-X3-C motif chemokine receptor 1)
- DLK1 (delta like non-canonical Notch ligand 1)
- DSCC1 (DNA replication and sister chromatid cohesion 1)
- DTL (denticleless E3 ubiquitin protein ligase adapter)
- EBP (EBP cholestenol delta-isomerase)
- ELAVL1 (ELAV like RNA binding protein 1)
- ENO1 (enolase 1)
- FABP5 (fatty acid binding protein 5)
- FABP7 (fatty acid binding protein 7)
- FEN1 (flap structure-specific endonuclease 1)
- FGL2 (fibrinogen like 2)
- GINS1 (GINS complex subunit 1)
- GINS2 (GINS complex subunit 2)
- GLIPR1 (GLI pathogenesis related 1)
- GOLT1B (golgi transport 1B)
- HAT1 (histone acetyltransferase 1)
- HMGCS1 (3-hydroxy-3-methylglutaryl-CoA synthase 1)
- HOPX (HOP homeobox)
- HOXC10 (homeobox C10)
- HSPA14 (heat shock protein family A (Hsp70) member 14)
- IMPA2 (inositol monophosphatase 2)
- KCNJ16 (potassium inwardly rectifying channel subfamily J member 16)
- LAGE3 (L antigen family member 3)
- LMNB1 (lamin B1)
- MAGEA3 (MAGE family member A3)
- MCAM (melanoma cell adhesion molecule)
- MCM10 (minichromosome maintenance 10 replication initiation factor)
- MCM4 (minichromosome maintenance complex component 4)
- MCM5 (minichromosome maintenance complex component 5)
- MCM6 (minichromosome maintenance complex component 6)
- MELK (maternal embryonic leucine zipper kinase)
- MRPL17 (mitochondrial ribosomal protein L17)
- MYBL2 (MYB proto-oncogene like 2)
- NAE1 (NEDD8 activating enzyme E1 subunit 1)
- NFIB (nuclear factor I B)
- NR2F1 (nuclear receptor subfamily 2 group F member 1)
- PARP2 (poly(ADP-ribose) polymerase 2)
- PBK (PDZ binding kinase)
- PCNA (proliferating cell nuclear antigen)
- PHLDA1 (pleckstrin homology like domain family A member 1)
- PNP (purine nucleoside phosphorylase)
- POLE2 (DNA polymerase epsilon 2, accessory subunit)
- POLR3K (RNA polymerase III subunit K)
- PPIF (peptidylprolyl isomerase F)
- PTGDS (prostaglandin D2 synthase)
- RANBP1 (RAN binding protein 1)
- RFC2 (replication factor C subunit 2)
- RPA3 (replication protein A3)
- RRM1 (ribonucleotide reductase catalytic subunit M1)
- RRM2 (ribonucleotide reductase regulatory subunit M2)
- SDF2L1 (stromal cell derived factor 2 like 1)
- SKP2 (S-phase kinase associated protein 2)
- SMCO4 (single-pass membrane protein with coiled-coil domains 4)
- SSR1 (signal sequence receptor subunit 1)
- SUCLA2 (succinate-CoA ligase ADP-forming subunit beta)
- SUV39H1 (SUV39H1 histone lysine methyltransferase)
- TIMM17A (translocase of inner mitochondrial membrane 17A)
- TLR4 (toll like receptor 4)
- TNS1 (tensin 1)
- TRIP13 (thyroid hormone receptor interactor 13)
- TSPAN13 (tetraspanin 13)
- TUBA4A (tubulin alpha 4a)
- TUBG1 (tubulin gamma 1)
- TXNDC9 (thioredoxin domain containing 9)
- VBP1 (VHL binding protein 1)
- VRK1 (VRK serine/threonine kinase 1)
- ZWINT (ZW10 interacting kinetochore protein)
